Gene list: Flecainide
Species: Homo sapiens
Database: Enrichr library LINCS L1000 Chem Pert Consensus Sigs
Set type: genes differentially expressed after treatment with a drug or compound
Resource: https://maayanlab.cloud/sigcom-lincs/#/Download

Up-regulated or higher (246):
NUMA1, VEGFC, COL4A5, ZNF146, CTDSPL, PLAAT4, SIK1, PDGFC, GZMK, CTDNEP1, MAGEA6, PAX6, CDC42EP3, FTH1, ANXA3, RHOBTB3, COL9A2, UBR4, NME4, TACC3, CHN1, ITPR1, PPP3CA, SNAP25, TGFB1,
MICAL2, PIP4K2A, ITGBL1, PALM, MAP7, KMT2A, ATP5F1D, ERBIN, BAZ2B, DVL3, PRKCA, KCNJ16, MYLK, SEC14L1, GNAS, NINL, LEF1, LGR4, PLXNB2, USP47, EXOC7, EIF3A, S100A12, SIRT3, CRISP3,
PXN, IRS1, MGAT4B, DYSF, MYH10, IQCE, INHBA, ADARB1, TSPAN4, CUX1, TUFM, NPY, PRC1, WNK1, ABCC5, AEBP1, CPE, INHBB, SPEN, LRBA, MAST3, RNF167, IRAK3, KANK2, PCP4,
RHOG, TRAPPC3, FGFR3, ABCC1, AQP3, CEACAM8, HERC2, PSRC1, SEMA4D, ZCCHC14, JMJD6, HBD, BPI, EIF2AK1, TNIP1, CRTC3, STK38, ZNF512B, EIF5B, AP3D1, PWWP3A, RREB1, PRKCB, F13A1, RTN3,
TBL1X, SEC63, USP7, ZYX, PHIP, PIEZO1, WIPF1, BASP1, PER3, PIGB, IPO9, INPPL1, TRAF5, ADNP, CYP4F3, SORD, CREB1, DNAJC12, SLC25A13, ATP2A3, RFX5, TGFBI, RTN1, QPCT, PKP4,
PCDH9, SOBP, INSR, CHMP6, SPG11, SIRPA, BBS1, GTPBP1, LRP5, ZC3HAV1, DCAF8, IFRD2, DDX42, ITGA6, CKAP4, ADCY1, CBX5, NDRG3, SLC7A1, HDGF, CLC, NEDD4L, GNA11, MAGEA3, SPOCK1,
CERS2, RERE, TMEM123, POLR2I, THOC2, NFATC3, POU2AF1, TAX1BP3, SLC37A4, TIMM9, NACC2, NOTCH2, RUFY1, IGFBP5, UTRN, NFIC, HNRNPH3, ASNS, STUB1, TATDN2, TGM2, DNMT1, POMZP3, UBE2C, TUBA4A,
MAN2A1, ALOX5, PRKCH, EXOSC4, CREB3L2, NAV2, DGKD, KYNU, ACTN1, FYB1, POLE, DUS1L, ZHX2, G6PD, SYCP2, ESYT1, COL5A1, SLC7A5, CSGALNACT1, CTNND2, MPO, NGRN, GOLM1, PPOX, ALDH6A1,
SLC38A1, DHTKD1, ABAT, TPP1, RNF144A, FLNA, ARID1A, CH25H, SLC4A4, COL4A6, CDC20, MBOAT7, LARP1, DEAF1, TGFB1I1, CPS1, CIAO3, ANKRD17, SMARCA4, CXCL12, CASP10, NBPF10, PPFIA1, GREM1, KIF1B,
MGAM, DEFA4, PURA, FAM168B, MAML1, NFIB, ANPEP, CYFIP2, CKB, STAP2, TYMS, PLAU, PTK2, ITK, CBS, GIMAP6, LONP1, IRS2, SLC2A4RG, TBC1D16, ZBTB38

Down-regulated or lower (248):
TCF4 CD52 KLK5 ADIRF IKZF1 PAPSS2 HSPA8 KLF6 CSTB MMP19 IL1RN EIF2S3 HAL CGRRF1 CD36 STXBP6 CRABP2 DEPP1 CST3 PLS3 SFTPC EDN3 CLEC3B SORBS1 NLRP2
CDH1 FDX1 ADH1B MED6 TUBA1A APOC1 KRT6A GPX3 CXCL14 SCML1 GJA1 RAB11FIP1 HSPB8 E2F2 MREG TMEM59 S100A10 TFPI COX7A1 TFF3 PTN GSPT2 RBM3 CD9 KLK7
CXCL13 ST6GALNAC2 PSMA6 SDHD HSD11B1 LGALS3 UGCG DUSP6 MIA SPARCL1 SFTPB CHRDL1 EDN1 KLF4 MYL12B SCD5 RPS6KA3 TTN FABP4 EMP1 RGS13 ETNK1 SCGB2A1 LAMA4 TRIM22
PLPBP DDOST OAT SPINK1 KRT23 CALB2 NAPG SDC4 GTF2B CYB5A ASCL1 MATN2 SPRY4 LAMP3 ABCA8 HABP2 ADIPOQ CAV2 LPL IRF8 GLO1 PKP2 WIF1 CPM PNO1
CKS2 C3 TSC22D1 TEX10 RBP4 PPA1 SERPINB5 RARRES1 SERPINA3 BPIFA1 TMEM100 GADD45B TAGLN2 NDRG2 RGS2 TLR4 GAPDH PEG3 LIF CD59 SFTPA2 TNNT1 LACTB2 SCGB1D2 LPXN
BIK OPHN1 IFIT1 CLU ANKRD46 FILIP1L CRABP1 TANK SNTB1 GMFB GPX2 TXNDC9 TIGAR PECR RETREG1 STAR COMMD8 MX2 ALDH1A2 TIMP4 GLDC C7 AP1S2 ESR1 ISG15
PRSS12 HNMT NPEPL1 CCL20 TCEAL9 TDRD7 TWIST1 CALHM2 IFI6 FAM3C MRPL13 SINHCAF PGK1 MMD IL33 PRNP FOSB SFRP4 KRT19 TUBB2A DSTN TNFAIP3 CHMP2B RFTN1 CSTA
SLC19A3 CTSH RAB8B NXT2 CYP4B1 TSPAN13 TF PDGFRL PTX3 KLK8 ELOVL4 SERPINA5 LYN MEOX2 FHL1 GATA6 ZNF207 ATF3 PPP1R15A MAFF P2RX4 PLEKHF2 DNASE1L3 SPON2 HOPX
CFAP20 MARCO SERPINB8 F2RL1 EEF1A2 IGFBP2 KCTD12 MBP IFIT3 KLK11 ANXA2 GABARAPL2 RNASE1 SCGB2A2 TSPAN3 LSM1 CHEK2 MS4A1 SELENOW TSC22D3 THAP12 CRYZ TNNC1 KLK6 SCG2
STK17A FABP5 PIR PTPRE MRPL48 GLA SAT1 NR1H2 ISG20 DEFB1 SPIB SDHAF3 LHFPL6 ATP5F1C SERPINF1 ADA CRIP1 IFI27 PCTP CNR1 CYB5R2 MAGEH1 KLK10
